Organism: Homo sapiens
Source: CM4AI KOLF21J CRISPRi Gene Perturbation Atlas, Harmonizome

Up-regulated genes (225):
GNAS, OXCT2, SAG, RSPO1, PDE5A, PBXIP1, EFCAB14, PLA2G1B, CHRM1, ADCYAP1, SGMS1, MZB1, GGT7, REV1, SGCA, CXCL14, PCDHGB2, FOXM1, CLU, CD3D, ALDH1A2, CHRNA6, CLDND2, CATIP, MAGEA9B,
NANOS2, TAAR1, PMP2, HERPUD1, ALG10B, SERPINB2, CYBB, IL9R, CPA3, NLRP9, ACE2, RINL, ATMIN, COPS8, MAF, APELA, CHRNB2, RAX2, DOK4, ASB15, KNSTRN, NBPF11, KCNA7, CFAP65, NANOGNB,
LYPD5, PARP14, COLEC10, DERPC, TNFSF13, NLGN1, ELAVL2, PRAF2, TNFRSF6B, NPC1L1, DMBT1, SPRR2A, CA5B, VWA7, PRTN3, TSPAN8, SPATA6, TMEM235, PHLPP1, PI16, HLA-DRA, C3orf22, SLC38A8, ZNF782, UTS2R,
NACA2, PSD2, FAM13B, C2CD2, CHRM5, C18orf32, DHX30, OR7A17, RRAS, LCN12, PAX2, UBE2G1, CRLF3, DLG2, CLPS, CMYA5, TMEM9B, CYLC1, DMAC2L, GSTT2, CNTF, FOLR1, AADACL4, HUNK, LAMB3,
MINK1, PHGR1, OR8G5, CARMIL1, TTC4, FGD2, SLITRK1, ATP9B, CD14, SRGAP2B, CCDC154, OR3A1, AHR, PHACTR3, SPINK9, ERO1B, CEBPE, HGFAC, KBTBD11, GFUS, RFTN2, INSRR, C9, PDYN, TIGIT,
BCL10, ASB12, OR51M1, RGS22, ART1, RABL2A, UQCRC1, MYL12B, ZNF429, TRIM15, NLRP7, DSCAM, CALHM5, PLA2G2A, BCL2L14, LRCOL1, SLC26A4, AKNAD1, DEPP1, AZGP1, WARS1, FGF9, ATXN7L1, RAB7B, ADAMTSL1,
EPCIP, DNAAF1, AKR7A3, TMEM236, ITGB7, HTR3C, OR2AG1, TRPM5, ANKRD53, LANCL3, KIF4B, ZACN, SNAP23, C17orf67, C7orf57, KRT3, PPTC7, CCDC158, CBY2, SLC22A23, PRAP1, OOSP3, OR52H1, RAD51B, PRODH,
NR2C2AP, C8B, SMPX, ZNF77, TRAF3IP3, HAMP, TMA7, ORM1, APOC4, SLAMF1, OPN5, PVRIG, PLAGL1, TBX1, PODXL, VAX1, ETV7, ASB11, VCX, TNXB, GPR68, VWA5B1, POLR1B, RHEX, ACOT1,
GCOM1, IER5L, TPTE, TSGA13, AMER2, PPP1R3G, CCDC116, FAM90A1, HLX, CD244, ALDH3B2, FIMP1, OSGIN1, PROC, CNGB1, C3orf80, SCEL, CAPN8, CFAP184, ASAH2, C11orf87, AFF4, DPRX, OR6J1, CMSS1

Silenced gene: ZNF287
